Organism: Homo sapiens
Source: Enrichr library LINCS L1000 Chem Pert
Set type: genes differentially expressed after treatment with a drug or compound
Resource: https://clue.io/

Up-regulated or higher (52):
- ERLIN1 (ER lipid raft associated 1)
- ASRGL1 (asparaginase and isoaspartyl peptidase 1)
- CYP51A1 (cytochrome P450 family 51 subfamily A member 1)
- ALDH3A1 (aldehyde dehydrogenase 3 family member A1)
- C11ORF48
- ADH5 (alcohol dehydrogenase 5 (class III), chi polypeptide)
- PRAF2 (PRA1 domain family member 2)
- RAB3GAP2 (RAB3 GTPase activating non-catalytic protein subunit 2)
- NOSIP (nitric oxide synthase interacting protein)
- PRKAR1B (protein kinase cAMP-dependent type I regulatory subunit beta)
- ILK (integrin linked kinase)
- KIF5C (kinesin family member 5C)
- CAB39 (calcium binding protein 39)
- PPIL2 (peptidylprolyl isomerase like 2)
- RBM15B (RNA binding motif protein 15B)
- ANK1 (ankyrin 1)
- CDHR1 (cadherin related family member 1)
- ITGA8 (integrin subunit alpha 8)
- CCL19 (C-C motif chemokine ligand 19)
- REEP5 (receptor accessory protein 5)
- CDH3 (cadherin 3)
- TFDP2 (transcription factor Dp-2)
- COLQ (collagen like tail subunit of asymmetric acetylcholinesterase)
- CALU (calumenin)
- CCR9 (C-C motif chemokine receptor 9)
- COL8A2 (collagen type VIII alpha 2 chain)
- KALRN (kalirin RhoGEF kinase)
- SLC5A6 (solute carrier family 5 member 6)
- SLC25A13 (solute carrier family 25 member 13)
- BIN1 (bridging integrator 1)
- JUN (Jun proto-oncogene, AP-1 transcription factor subunit)
- SLC14A2 (solute carrier family 14 member 2)
- SYNGR3 (synaptogyrin 3)
- DPM2 (dolichyl-phosphate mannosyltransferase subunit 2, regulatory)
- ADCY2 (adenylate cyclase 2)
- CERS4 (ceramide synthase 4)
- ASIC2 (acid sensing ion channel subunit 2)
- DMWD (DM1 locus, WD repeat containing)
- NPR2 (natriuretic peptide receptor 2)
- NMT1 (N-myristoyltransferase 1)
- NUP62 (nucleoporin 62)
- CARMIL1 (capping protein regulator and myosin 1 linker 1)
- C2CD5 (C2 calcium dependent domain containing 5)
- CEP76 (centrosomal protein 76)
- APBA1 (amyloid beta precursor protein binding family A member 1)
- CACNA1I (calcium voltage-gated channel subunit alpha1 I)
- HDAC6 (histone deacetylase 6)
- ARIH1 (ariadne RBR E3 ubiquitin protein ligase 1)
- EEF1A2 (eukaryotic translation elongation factor 1 alpha 2)
- CREB1 (cAMP responsive element binding protein 1)
- IGFBP1 (insulin like growth factor binding protein 1)
- HTR5A (5-hydroxytryptamine receptor 5A)

Down-regulated or lower (32):
- ARHGEF2 (Rho/Rac guanine nucleotide exchange factor 2)
- BABAM2 (BRISC and BRCA1 A complex member 2)
- BGN (biglycan)
- BSPRY (B-box and SPRY domain containing)
- CCNC (cyclin C)
- CEACAM7 (CEA cell adhesion molecule 7)
- CENPC (centromere protein C)
- CNOT4 (CCR4-NOT transcription complex subunit 4)
- CPNE3 (copine 3)
- DBP (D-box binding PAR bZIP transcription factor)
- DPYD (dihydropyrimidine dehydrogenase)
- EML3 (EMAP like 3)
- GINS3 (GINS complex subunit 3)
- HFE (homeostatic iron regulator)
- HSPH1 (heat shock protein family H (Hsp110) member 1)
- IL16 (interleukin 16)
- IL22RA1 (interleukin 22 receptor subunit alpha 1)
- KAZALD1 (Kazal type serine peptidase inhibitor domain 1)
- LDAH (lipid droplet associated hydrolase)
- LDB1 (LIM domain binding 1)
- MAP2K2 (mitogen-activated protein kinase kinase 2)
- MEIS3P1 (Meis homeobox 3 pseudogene 1)
- MELK (maternal embryonic leucine zipper kinase)
- MTHFD2 (methylenetetrahydrofolate dehydrogenase (NADP+ dependent) 2, methenyltetrahydrofolate cyclohydrolase)
- MTMR7 (myotubularin related protein 7)
- NBR1 (NBR1 autophagy cargo receptor)
- NCR3 (natural cytotoxicity triggering receptor 3)
- OXCT1 (3-oxoacid CoA-transferase 1)
- TIMM9 (translocase of inner mitochondrial membrane 9)
- XK (X-linked Kx blood group antigen, Kell and VPS13A binding protein)
- ZNF821 (zinc finger protein 821)
- ZNF862 (zinc finger protein 862)

Gene set: CPC006 HEPG2 6H-BRD-K73261812-10.0
